Acetaminophen-100 mg/kg in Corn Oil-Rat-Kidney-0.25d
Rattus norvegicus, Enrichr library DrugMatrix

Set type: genes differentially expressed in rat or human cells and tissues after a compound
Resource: https://ntp.niehs.nih.gov/drugmatrix/

Up-regulated or higher (332):
Abca2, Abcb10, Acaa2, Acadl, Acsm2, Actl6a, Acyp1, Adi1, Adora3, Adprs, Aif1, Aldh16a1, Amacr, Ammecr1l, Anxa1, Apoa1, Apoo, Araf, Arl8a, Atp5f1d, Atp5pb, Atp6ap2, Atp6v0b, Atp6v1f, Atp6v1h,
Avpr2, Babam2, Banf1, Baz1b, Bbs2, Bcas2, Bet1, Bmpr1a, Bsg, C18h18orf32, C1h11orf98, C5h1orf210, Calb1, Canx, Capn15, Cbr4, Ccng1, Cdc42, Cdc50a, Cdk1, Cdk20, Cdo1, Cebpd, Cela1, Ces1c,
Chmp6, Chst10, Ciao2a, Cib1, Clk4, Cln6, Cltrn, Cmbl, Cmpk1, Cope, Cops4, Cops9, Cox14, Cox7a2l, Cox7b, Cpeb4, Cpq, Cpt1a, Crb3, Crem, Crym, Csde1, Cstb, Ctsh, Cul3,
Cyb5b, Dab2ip, Dapk1, Ddit4l, Depp1, Dnaja2, Dnajc15, Dpm2, Dpp7, Dpys, Dram2, Dusp11, Dusp2, Echdc1, Eif2b4, Eif2s1, Eif3g, Eif4a1, Eif5, Eln, Ephx2, Eps8, Erlin1, Erp29, Fam98a,
Farsb, Fbl, Fcgrt, Flna, Fmc1, Fmo1, Fth1, Fundc1, Fxyd2, G0s2, G3bp2, Gadd45a, Gadd45gip1, Gal, Galnt11, Gbe1, Gchfr, Gdi2, Gemin6, Gk, Glod5, Gnmt, Gprc5c, Gpx8, Grhpr,
Grpel1, Gsr, Gsta2, Gsta3, Guk1, Hadh, Hmga2, Hoga1, Hopx, Hprt1, Hrg, Hspa8, Hspe1, Iah1, Ibsp, Idh3g, Immt, Inhbe, Inmt, Itm2c, Itpa, Kcna2, Kcnt1, Kgd4, Khk,
Kifc1, Klc4, Kmt2b, Lage3, Lamp1, Lamtor1, Lamtor2, Larp7, Ldha, Lias, LOC100125365, Lrp1, Lrrc42, Maged2, Marchf6, Mcrip2, Med1, Mepce, Mgat3, Mlycd, Mmp2, Mmp9, Mpc1, Mrpl14, Mrpl16,
Mrpl17, Mrpl28, Mrpl53, Mrpl9, Mrps23, Mrps33, Mrps7, Msrb1, Mtarc2, Nat8f3, Ncbp1, Ndufa10l1, Ndufa5, Ndufb11, Ndufb8, Nedd8, Nfe2l2, Nfib, Nipsnap1, Nlgn2, Nptxr, Numa1, Odc1, Paf1, Papss1,
Paxx, Pbld1, Pdcd6ip, Pecr, Pfdn1, Pfdn5, Pklr, Pmp22, Pole4, Polr2g, Popdc2, Ppa1, Ppargc1a, Ppp1ca, Ppp1cc, Ppp3ca, Ppp4r3a, Prdx1, Prdx2, Prdx4, Prodh2, Prpsap2, Prss8, Psma4, Psma6,
Psmb10, Psmb3, Psmb7, Psmc2, Psmd12, Psme1, Psph, Rab11a, Rab29, Rai14, Rarres2, Rbbp6, Rbis, Ren, RGD1563521, RGD1565157, Rhoc, Rin2, Rnf181, Rpl39, Rpp14, Rps10, Rps17, Rps20, Rps3a,
Rtl8a, S100a16, S100a4, Sar1b, Sccpdh, Scn4a, Scoc, Scp2, Sdf2l1, Selenof, Sert1, Sertad1, Setd3, Shmt2, Slc17a5, Slc22a1, Slc22a12, Slc25a25, Slc25a33, Slc25a45, Slc29a3, Slc7a9, Smad5, Sod1, Src,
Ssna1, Stt3b, Sub1, Dst, Swi5, Tagln, Tagln2, Tarbp2, Tbca, Tent4b, Tfrc, Timm23, Timm8a1, Tmcc2, Tmed7, Tmem147, Tmem14c, Tmem223, Tmem256, Tmem50a, Tnf, Tpd52l2, Trappc6a, Trir, Tsc22d4,
Tspan12, Tspan3, Tst, Ttc1, Tuba1b, Txn1, Txndc12, Txnl4b, Tyrobp, Uba2, Ube2z, Ubl3, Ugdh, Upb1, Uqcc2, Urod, Usp2, Uxt, Vps13b, Vps29, Washc3, Wbp2, Wfdc2, Wtap, Xpo1,
Yipf1, Yrdc, Ywhah, Zfand6, Zfc3h1, Zfp746, Zfx

Down-regulated or lower (268):
Aadat, Abhd14a, Abi1, Acadm, Acadvl, Acat1, Acox1, Acsl4, Acss2, Acta2, Actr10, Acy1, Adsl, Aifm1, Akr1a1, Aldh6a1, Amfr, Anp32e, Anpep, Ap2m1, Apcs, As3mt, Asic3, Atp1b1, Atp5f1a,
Atp5f1c, Atp5mc1, Atp5mc2, Atp5mc3, Atp5mf, Atp5po, Atp6v1a, Baat, Bckdhb, Bri3, Brk1, Btf3, Bud31, C13h1orf115, C7h8orf82, Cbs, Cbx6, Ccz1, Cd74, Cfl1, Chchd3, Chd1l, Chpt1, Cisd1, Clta,
Cltc, Cnn3, Cops2, Copz1, Cotl1, Cox5a, Cr1l, Crat, Crtap, Cryab, Cryz, Cs, Cx3cl1, Cxcl12, Cxxc5, Cyp2e1, Ddc, Defb1, Dgat2, Dlat, Dpp4, Dstn, Dus1l, Dusp3, Dyrk2,
Ece1, Eci3, Eef2, Egf, Egln1, Ehd1, Eif3h, Eif5b-ps1, Epcam, Esd, Etfb, Ethe1, Etnk1, Ewsr1, Fam120a, Fbp1, Fmo3, Folr1, Furin, Fyttd1, Gabarap, Galm, Gatm, Gclc, Gclm,
Ggh, Gipc2, Glb1, Glul, Gpm6a, Gpx3, H1f0, Hadhb, Hao2, Hexa, Hibadh, Hmgb1, Hnrnpk, Hnrnpm, Hsbp1, Hspa5, Id2, Igfbp5, Ip6k1, Irak1, Irf2bpl, Itgb1, Kank1, Kiaa1191, Klk1b3,
Kmo, Krcc1, Lactb2, Ldhb, Lgals8, LOC302085, LOC690109, Lrp2, Lrpap1, Lyplal1, Mgp, Mif, Minpp1, Mrfap1, Mrpl27, Mrps35, Mrps5, Mtss1, Mxd4, Ndfip1, Ndrg1, Ndufa3, Ndufb10, Ndufb7, Ndufs2,
Ninj1, Nit1, Nme2, Nnt, Nomo1, Nop53, Nptn, Nudt4, Os9, Osgin1, Pabir1, Pacc1, Pah, Park7, Pcbp1, Pcca, Pccb, Pdcd6, Pex13, Pgam1, Pgk1, Phb2, Plpbp, Pmpca, Podxl,
Pon2, Ppfibp1, Ppp2ca, Ppp2cb, Prelid1, Prph, Prr13, Psat1, Psmd2, Ptcd3, Pts, Puf60, Pyroxd2, Rab11fip3, Rab11fip5, Rab24, Rab5if, Rab6a, Rbbp7, Retsat, Rfk, RGD1561181, RGD1564906, Rida, Rnasek,
Rnf130, Rnpep, Rpl10, Rpl29, Rps19, Rps5, Rps8, Rpsa, Sdcbp, Sdhb, Sdhd, Selenop, Sephs2, Sgta, Slc19a1, Slc22a2, Slc25a10, Slc25a30, Slc27a2, Slc30a9, Slc37a4, Slc38a2, Slc4a4, Smtnl2, Snrpb,
Snw1, Snx5, Sorbs1, Sostdc1, Sparc, Spp1, Spp2, Sptbn1, Srsf5, Stard7, Stmn1, Sult1a1, Sumo3, Sypl1, Tcp1, Tgm2, Tgoln2, Tm9sf1, Tmem150a, Tmem167b, Tmem183a, Tmem205, Tomm20, Tpcn1, Tprg1l,
Tpst2, Tpt1, Tsc22d1, Uap1l1, Ugp2, UGT1A6, Umod, Uqcrh, Vdac2, Vdac3, Vrk3, Wdr1, Wdr83os, Wsb2, Ybx1, Ybx3, Zc3h15-ps3, Zwint
